BRD-K55479099
Homo sapiens, Harmonizome dataset LINCS L1000 CMAP Chemical Perturbation Consensus Signatures

Set type: small molecule perturbation
Association: gene-small molecule associations by differential expression of gene following small molecule perturbation
Measurement: gene expression by L1000 assay

Increased expression (269):
RPL41, EEF1A1, ADI1, PDXK, XRCC6, GNA12, CFL1, AOC3, RABGAP1, PSMG1, RPS18, RPL37A, RPL23A, PDE8B, OLR1, OLIG2, MAU2, MEPE, HPSE, PRND, DRG1, BRINP3, TAF15, NAA50, UBASH3A,
PLIN1, TRIM23, CLEC2D, DYNLT1, ETF1, PRSS21, CCL7, AKAP13, MALL, ELOB, GPR35, R3HCC1L, SLC26A4, MARCKSL1, YME1L1, NME1, CEP63, PLS3, TYRO3, USP1, IDH3A, BACE2, DENND2B, PANK2, MACROH2A1,
XIAP, ANTXR1, AGGF1, RBM47, RPL32, TBL1X, CPS1, ASB7, UBE2E1, FER, DDX46, LLGL2, EPPIN, TREM1, NIN, ANKRD7, SYNE2, UNC119B, LMO7, HOXB13, NR1D2, LPAR2, MAPK1IP1L, MYO5C, EXOC6B,
KPNA5, NOTCH2, MUC13, CREB1, PDK4, CHM, CAMK2N1, OR10J1, SLC11A1, NKX2-1, ASIC3, CDKN2B, CHCHD2, DMRT1, INSL4, CAMK4, CWH43, RPL10L, MOBP, CTDSP2, FBXO22, INKA2, HIGD1B, DEK, ELK4,
CSPG5, UBE2I, RRP1B, ZNF331, GABPA, CASP9, RNF17, RPS10, SYT17, PFKFB3, CELSR3, AP3S2, NT5C2, CHMP2B, ARHGAP6, YBX1, NLGN3, MIR9-1HG, FAM131B, PLA2G1B, TNIP1, SATB1, ATP5F1E, USP7, SHCBP1L,
TNFSF8, CSF2, ROPN1B, RTRAF, HADHB, NSA2, BTBD1, CSDC2, JOSD1, DNAJC2, CRTC3, RPL21, PUS3, LUC7L2, SNX13, ZNF613, TBL2, CCRL2, LRRC2, MOCS2, GRB14, DCTN4, LMO3, SEPTIN7, CPA1,
TSFM, MAP3K4, GGA2, CTPS1, PPCDC, KCTD7, TMEM184C, MBIP, RNF19A, NCAPG2, NFATC2IP, CANT1, ZDHHC8BP, CMC2, RNF121, ARL4A, WWC2, SLC30A4, GMNN, RNF138, CITED1, METTL1, PPIA, ZXDB, CRCP,
NBN, PAX9, CTBS, NUP85, RPS11, EIF2S3, TIMP4, ZNF155, ATP9A, SEC11A, TNFAIP1, OR7A17, GCAT, TMEM147-AS1, CACNA1C, ATAT1, RPS24, AKTIP, TMPRSS2, EIF1AX, CREM, VEGFA, TM4SF20, DKC1, SLC6A1,
SF3A1, MTMR12, ATP13A3, ALDH7A1, PPARGC1A, MAP3K7CL, UTP14A, NENF, ANP32B, EN1, LAMP1, CKMT2, ERP29, H1-6, SOCS7, UQCRB, CT62, NDRG3, ZNF696, RND2, DDRGK1, CLSPN, GRIK3, PLSCR4, GINS2,
MET, MIOS, RTCB, MBTPS1, ING2, EGR1, NELFCD, RPH3AL, LEFTY1, SFPQ, LPAR4, CRISP2, TMPRSS11E, BBIP1, POLR2F, HSBP1, GPSM2, CDS2, RETSAT, PNLIP, WDR48, SMOX, SLC22A3, MIR22HG, IL11,
CORO1C, RNPS1, HGFAC, BRS3, ORC2, C1QL1, AP5S1, TGFBR1, EREG, PRM2, ITCH, RASSF8, JPT1, PALS1, DONSON, FGF12, ACSL6, DERA, SIDT2

Decreased expression (289):
RPS3A RPL6 RPS27A CXCR4 GBA3 TMEM120B RPL37 RGS9 CBFA2T3 KDM4C MYCN SLCO4C1 JHY FTL OTUB2 C11orf21 TRIM48 FKBP1B ELAC2 PTGS1 MCOLN3 PYCARD FMO1 FRAS1 MAPK13
PGRMC1 CHP2 GPR88 PGLYRP4 CDSN FGL2 NPR2 WHRN SLC35D2 EN2 P2RY14 CSH1 KRT2 RCBTB1 CIT DSC1 ACKR3 PANX1 ARPP21 ATP7B PRKAR2B TRPV1 KIF5A CNR1 HLA-F
HPS1 CNDP2 LCE2B MAGED2 H2BC9 ZBTB24 RPS14 COL21A1 SLC22A2 SLC2A9 HOXA5 PCBD1 PPP1R7 PTCH1 STK25 TYRP1 FAT4 SDC1 HCP5 PREP MYCL KRT1 DUSP11 SLC29A3 CD200
PDYN TPK1 FBXW10B THAP4 ANO3 GPR50 CD207 PLA2G4C MTCL1 MYLIP MMP26 LORICRIN HOXB5 SOX17 YTHDF2 PDE4C GSTK1 HEY2 AASDHPPT KLK5 ITGA4 MINPP1 SPON2 HLA-C RPS29
MED17 ABHD6 TPBG GPM6B EXPH5 CUBN PROM1 PLCB1 EMX2 CISH NFE2 CLEC1A TRPC2 KDM5D AFF2 RAPGEF5 HHAT PRUNE2 MMP27 EPHA4 GLCE CD74 KIR3DL3 SIPA1L1 SLC38A1
NMT2 TEX13B CD180 CALHM2 KIF11 MAPK9 FAM174B NMRK1 GABRA4 DNAH2 ABCA12 FGF9 PIP MCCC2 RCAN2 IL33R PENK ACSM1 SLFN12 ITGB7 CCDC170 PDZK1 SV2C TRPV2 DSG1
TMEFF1 RUNX1T1 SERPINB9 H2AZ1 GH1 ALOXE3 ARHGEF5 CST6 HOXB2 CYSLTR2 SPAG6 TDRD12 F2RL1 CHST4 SLC17A3 SLC28A3 GH2 PDS5A ENDOD1 RPL28 RB1 RALGPS2 PAX2 TPM1 FZD2
NRCAM HTR3A DEFA6 MT4 FMO5 MDK UGT2B28 ZNF516 CALCB KCNC3 ACSL5 TYR RGS14 ITGAL LOC202181 CDHR1 DRC11 GUCY1A1 HIP1 RPL22 SYNE3 PTENP1 NIBAN1 LOC100130331 GNB1
REN CA5B TBX19 SACS CHN1 NCAPD2 SLC2A10 SPRY2 LRP2 GFRA3 B3GALT4 TMEM176A ALOX15 POM121L2 MADCAM1 VPS53 COG7 MAP2K6 NAIP TLK1 TCHH SYT2 RPL29 TLR3 TTC21B
HLA-DOB MNDA GPRC5D GRM4 GPR6 AGAP1 TEX28 DUOX1 ADAMTS3 NRIP2 MAP2K4 SCAF8 RPLP0 PTGER4 PECR MFF STAP2 SLC6A13 PAMR1 TOP2A AGMAT MCTP1 EGLN3 FMO3 RPS5
P3H1 RAB32 NAAA RPL13A SOX11 FAM149A PDZK1IP1 ACKR4 PRRG4 DNAI4 CD63 RPS15A AMPH SLC22A11 ARG1 PLK2 HBBP1 F3 SFRP1 GCNT1 EMCN FSHB S100A8 ATP5F1B ZKSCAN1
DHRS7B F13A1 MICU2 PSTPIP1 SLC13A3 TBCB NFE2L3 SOS1 MRPS30 BEX4 PRDM10 COX8A MAP3K12 PHYHIP
